Gene list: GSE218879 1 V 0 ACETAMINOPHEN MOUSE
Species: Mus musculus
Database: Enrichr library RummaGEO DrugPerturbations 2025
Study: GSE218879
Set type: genes differentially expressed after treatment with a drug or compound
Resource: https://rummageo.com/

Up-regulated or higher (803):
a Abl2 Acadvl Ace Acer2 Adam2 Adamts15 Adamts1 Adarb1 Adcy1 Adrm1 Aebp2 Agt Agxt Ahcy Ahsg Ak6 Akap8l Akirin2 Aldh18a1 Aldoa Aldob Alkbh2 Ambp Amdhd1
Angptl4 Apbb3 Apoa1 Apoa4 Areg Por Arhgap27 Arhgef26 Arid4b Arid5a Arih2 Ark2n Arl4a Arl6ip6 Arl8a Asap2 Asb15 Asl Asns Aspg Aste1 Atf3 Atf5 Atl2 Atosb
Atp13a1 Atp1b1 Avpr1a B3gat2 Baiap2l1 Baz1a Bbc3 Bckdha Bcl11b Bcl2l1 Bcl2l11 Bcl3 Bclaf1 Bco1 Becn1 Bmal1 Bmp2k Brap Brd2 Brd8 Brdt Brip1 Bsdc1 Btbd19 Btc
Btg1 Btg2 Btg3 Calcoco1 Caprin2 Cars1 Cast Cblb Ccdc86 Ccn1 Ccng2 Ccni Ccnk Ccnl1 Ccnl2 Cct2 Cd93 Cdc25c Cdc45 Cdk17 Cdk9 Cdkn1a Cdo1 Cdyl Cebpb
Cebpd Cep170 Cep63 Cep85l Cep95 Cerk Cers3 Cfap47 Chac1 Chd7 Chd9 Chi3l1 Chic2 Chka Chkb Chl1 Chpf2 Chrna5 Chst15 Chuk Ciart Cited2 Clcf1 Cldn14 Clic4
Clk4 Cln3 Cln8 Clpx Cltb Clu Cntrl Coq8b Cpeb4 Cplx1 Cpt1a Crbn Crebrf Crot Crtc2 Cs Csgalnact2 Csnk2a2 Csrnp1 Ctdp1 Ctdsp2 Ctsl Ctu2 Cul1 Cul3
Cyp27a1 CYP4F22 Dcaf6 Dclre1b Dctn4 Ddit3 Ddit4 Ddx20 Ddx28 Ddx3x Ddx5 Ddx52 Dedd2 Dennd1b Dennd2b Dennd4a Desi2 Dgat1 Dhx40 Dlgap3 Dnajb1 Dnttip2 Dpf2 Dstn Dusp1
Dusp10 Dusp4 Dusp5 Dusp6 Dusp8 Dync1li1 Dynlt4 Dyrk1a Dyrk3 Eci2 Edc4 Eef1a1 Eef2 Efhd2 Egln2 Egr1 Ehhadh Lbp Eid3 Eif2s2 Eif3a Eif3h Eif4a1 Eif4b Eif4ebp1 Eif5
Elavl1 Elf2 Elk4 Ell Ell2 Elovl5 Epc1 Epc2 Ephx2 Eps8l2 Erbin Erich6 Errfi1 Etf1 Etfdh Ets2 F12 Fam117b Fam169a Fam219a Fam222a Fam53c Fbf1 Fbrsl1 Fbxl12
Fbxl3 Fbxo30 Fbxo31 Fbxo34 Fbxo38 Fem1c Fga Fgb Fgg Fhip2b Fkbp5 Fmnl2 Fnip1 Fos Fosb Fosl2 Foxj3 Foxo3 Fth1 FTL Fus Fut1 Gabarapl1 Gabpb1 Gabrb1
Gadd45a Gadd45b Gadd45g Galnt18 Galnt2 Gan Gars1 Gata6 Gatad2b Gclc Gdap2 Gdf15 Gdf9 Get4 Gjb2 Gls Glt1d1 Gmeb1 Gmeb2 Gmnn Gnat1 Gnl2 Gnl3 Golga5 Golph3
Got1 Gpat3 Gpatch1 Gpbp1l1 Gpr171 Gprc5d Gpt2 Grk1 Grn Grpel2 Gsk3a Gss Gtf2a2 Gtf2ird1 Gtpbp2 Gtse1 Gsr H3-3B Hapstr1 Haus8 Hcar2 Heca Hdc Heg1 Herpud1 Herpud2
Hhipl2 Hif1a Hip1r Hivep2 HLA-DMB Hmbox1 Hmcn2 Hmga1 Hmox1 Hnrnpa1 Hsd17b13 Hspa9 Hspb8 Hspbap1 Icam1 Ier2 Ier3 Ier5 Ifitm5 Ifrd1 Igfbp1 Igsf11 Il15ra Il17ra Il1r1
Il1r2 Il20rb Il4ra Insig2 Ip6k2 Ipmk Iqgap1 Irf2bp2 Irs2 Isg20l2 Islr2 Itfg2 Itga2 Itgb3 Itgb6 Itih3 Itpkc Izumo1 Jph4 Jun Junb Jund Kansl2 Kcmf1 Elk1
Kctd13 Kctd15 Kctd9 Kdelr2 Kdm3a Kdm4a Kif2a Kin Klf11 Klf6 Klf9 Klhl12 Klhl21 Klhl24 Klhl29 Krt18 Krt8 Ktn1 Lamc1 Lcat Lcn2 Ldha Lin7b Litaf Lmbrd1
Lmo4 Lpin1 Lpin2 Lrg1 Lrrc39 Lrrc58 Lrrfip2 Lurap1l Lysmd3 Mad2l2 Maff Mafk Mall Mamld1 Map1lc3a Map1lc3b Map3k1 Map3k5 Map3k6 Map3k8 Mapk4 Mapk6 Mapkapk2 Mapre3 Marchf5
Marchf7 Mark3 Mat2a Pcm1 Mcl1 Mcrs1 Mcu Mdm2 Med4 Mef2a Mef2d Meig1 Mfsd2a Micu1 Mideas Mier3 Mknk2 Mlxip Mnt Mphosph10 Mprip Mrtfb Mms19 Mtfr2 Mthfd2
Mthfr Mtnr1b Mtss1 Mustn1 Mvp Mxd1 Myadm Myo1e Naa16 Naaladl2 Naf1 Napa Nars1 Nasp Ncdn Ndel1 Ndrg1 Nedd1 Nedd4l Nf1 Nrf1 Nfil3 Nfkbib Nfkbiz Nfx1
Ngfr Nipa2 Nlrp12 Nob1 Nog Nop53 Nos3 Npm3 Nr1d1 Nr1d2 Sf1 Nrg1 Nrip1 Nsfl1c Nsrp1 Nt5c2 Nudt18 Nudt21 Nudt4 Numbl Nup98 Nupr1 Odf2 Ofd1 Oga
Orc1 Osbpl11 Oser1 Osgin1 Osmr Otud1 Otud3 Otud5 P4ha1 Pabpc1 Pan3 Pcbp2 Pcf11 Pdk4 Pfkp Pgd Pglyrp2 Phf10 Phgdh Picalm Pim1 Pim3 Pip4p1 Pitx3 Pkd2l2
Pla2g12a Plaa Plbd2 Plin2 Plin4 Plin5 Plk3 Plrg1 Pnpla2 Pnrc1 Pole4 Polr1f Popdc2 Ppargc1a Ppfibp1 Ppil4 Ppm1d Ppp1r15a Ppp1r3c Ppp2ca Ppp2r2a Ppp2r2d Pprc1 Prdm4 Prpf19
Prr3 Psat1 Psmd11 Psmd3 Psmd4 Psph Ptar1 Ptbp1 Ptp4a1 Ptpn12 Ptpn14 Ptpn2 Puf60 Qki Qtrt2 Rab30 Rab9 Rabgef1 Raly Rapgef2 Rapgef4 Rasd1 Rassf1 Rassf2 Rbbp8
Rbm3 Rbm33 Rbm39 Rbm7 Rbms1 Rbmxl2 Rbpms Rcan1 Rce1 Rcn2 Pan2 Rel Rela Relch Rell1 Reps1 Retreg1 Rhbdf1 Rhbdf2 Rhob Rhoq Rhou Rictor Riok1 Ripk1
Ripk4 Ripor3 Rlf Rlim Rmnd5a Rnd3 Rnf103 Zfp36 Rnf146 Rnf19a Rnf217 Rnf38 Rnf39 Rnmt Rnps1 Rock2 Rps27a Rragc Rrp1 Rrs1 Rsbn1 Rtn4rl2 S100a8 S100g Sack1g
Sars1 Sash1 Sds Sbds Scamp2 Scin Sdc4 Sdsl Sec61a2 Sema4b Sema6b Sergef Serpine1 Sesn2 Sfpq Sfswap Sgk1 Sh2d4b Shb Shoc2 Sik3 Sirt1 Skil Slamf1 Slc10a6 Slc19a1
Slc20a1 Slc22a5 Slc23a2 Slc25a18 Slc25a33 Slc25a51 Slc26a1 Slc35a4 Slc38a2 Slc39a14 Slc3a2 Slc48a1 Slc49a4 Slc4a4 Slc66a1 Slc6a9 Slc7a5 Slc7a6 Slc8b1 Smad1 Smap1 Smarca5 Smc5 Smoc1 Smox
Snn Snx10 Soat2 Socs3 Son Sp3 Spatc1l Spdef Specc1 Spg21 Spring1 Spsb1 Sptbn5 Sqstm1 Srrm4 Srsf3 Srsf4 Srxn1 Ssmem1 St3gal5 Stam Stat3 Stk40 Suco Sun2
Susd6 Suz12 Sv2c Tab2 Tacc2 Taf15 Taf1d Taf8 Tamalin Tars1 Tbc1d15 Tbc1d20 Tbc1d22a Tbce Tbk1 Tbl1xr1 Tbpl1 Tcerg1 Tcf15 Tcf25 Tcp11l2 Tecta Tekt5 Tenm1 Tex10
Tfap4 Tfe3 Tgfbr1 Tgif1 Tgm7 Thbd Thoc5 Thrap3 Tiparp Tm4sf4 Tmed5 Tmem140 Tmem236 Tmem259 Tmem82 Tmem87b Tmf1 Tmprss2 Tmprss7 Tnfaip6 Tnfrsf12a Tnfrsf1a Tnfrsf21 Tnip2 Tnk2
Tns2 Tom1l2 Topors Trafd1 Trdmt1 Trib1 Trib3 Trim67 Trip10 Trp53inp1 Tsc22d2 Tspyl2 Ttll11 Tubb2a Tubb3 Txnrd1 Uba2 Ubald1 Ubap1 Ube2d2a Ube2g2 Ube2j2 Ubr7 Ubxn7 Ubxn8
Ufd1 Ugdh Ulk1 Unc79 Unk Usp15 Usp6nl Vegfa Vma22 Vps18 Vtn Wac Wbp1l Wdr26 Xrn2 Yars1 Yod1 Yrdc Ythdc1 Ythdf2 Zbtb10 Zbtb11 Zbtb16 Zbtb21 Zbtb35
Zbtb44 Zc3h13 Zdhhc15 Zfand5 Zfp1 Zfp36l1 Zfp36l2 Zfp410 Zfp451 Zfp622 Zfp655 Zfp703 Zfp740 Zfp746 Zkscan17 ZNF23 ZNF358 ZNF623 ZNF644 ZNF707 ZNF777 Zpr1 Zranb1 Zswim6 Zwint

Down-regulated or lower (551):
Elovl1, Slc2a2, Pcnx4, Cyp26a1, Rabepk, Erg28, Klhl22, Per3, Slc46a3, Egfl6, Tfcp2, Hes6, Tmem25, Cfap418, Tmem107, Maco1, Sycp1, Polr2i, Bhlha15, N4bp3, Wnt5b, Rbbp9, Ivd, Irf1, Lrrc3,
Bet1, Cldn2, Dusp12, Gatd1, Tap1, Dusp19, Mrps7, Tmem37, Mtfp1, Nans, Rarb, Taco1, Rab29, Ccdc167, Oaf, Cyp7a1, Col15a1, Rnf181, L2hgdh, Dglucy, Galnt14, Rorc, Efna4, Mroh2a, Tsen54,
Chrna4, Atp23, Pdia3, Tasor, Pdia5, Slc29a1, Gmppb, Il1rap, Srd5a1, St13, Ift140, Parp12, Ido2, Atg4c, Pex5l, Ttc39c, Fgfr3, Pigb, Adra2b, Cxcl12, Klhl5, Tns3, Lyrm7, Scrn3, Lmnb2,
Canx, Ncbp2, Hdhd3, Clic5, Pdxk, Mplkip, Paqr7, Fads2, Atp6v0a4, Hpgd, Cops7a, Gid8, Ddo, Dbnl, Fbh1, Calr, Ankrd46, Gab1, Pdcl, Thtpa, Nmrk1, Urad, Zranb2, Trabd, Rigi,
Rprd1a, Habp4, Slc35a5, Slc17a3, Cacybp, Tmem150a, Edem2, Esrra, Cpox, Hic1, Dnaaf19, Fbxo3, Trim37, Hax1, Rnf121, Trp53bp1, Mettl16, Pgm2l1, Cnpy3, Cops7b, Acy3, Klhdc7a, Mtrfr, Smim14, Nudcd2,
Ak2, Nr1i3, Impa1, Zfp503, Serpind1, B3galnt2, Ctnnbip1, Pdk2, Serp1, Olfml1, Ero1b, Scamp4, Anks4b, Fam98b, Tmed9, Echdc1, Rps6ka1, Fzr1, Rmdn3, Rnf152, Mis12, Pklr, Plekhg6, Stip1, Ndufaf4,
Rab32, Tssc4, Mpp1, Elovl6, Trim65, Lyrm9, Mrpl1, S1pr5, Tcaim, Klc4, Mief2, Rnf5, Hsd17b12, Adat1, Stxbp4, Gcc1, Bcl2l2, Parp16, Rtkn, Zbtb14, Dnaaf9, Avpi1, Stim2, Tbc1d13, Mid1ip1,
Asap3, Marveld1, Ttc9c, Pycr3, Tmem97, Ssbp3, Zfp467, Klhl25, Fancg, Sec14l1, Plxnd1, Syt11, Prkd3, Cltrn, Gpc1, Chac2, Cdk4, Rtp3, Pdia6, Ntn3, Gnat2, Ppat, Noa1, Klhl9, Rab3a,
Ecsit, Lrsam1, Chlsn, Snap47, Cks1b, Tmem250, Gmcl1, CIST1, Mrpl19, Slc25a38, Mogs, Stk16, Nkx2-6, Nudt7, Iqce, Ca5a, Ifih1, Gtf3c6, Pacsin3, Sh3rf2, Akr1d1, Mrto4, Snrpd3, Aqp11, Leap2,
Fkbp4, Cass4, Stt3a, Paox, Mgat2, Timm21, Fahd1, Lasp1, Rab42, Rnf14, ZNF444, Bcl2l12, Spcs2, Mtrf1, Tram1, Pgap2, Mrps27, Erp44, Galnt10, Tnfaip2, Rnpep, Fn3krp, Zfp219, Sytl4, Nme6,
Invs, Pxylp1, Ehd1, Ssr2, Mrpl44, Irf6, Ciao3, Thnsl1, Rgl3, Il33, Spout1, Acp2, Krtcap2, Lsm12, Dclk3, Wee1, Casp7, Pstpip2, Csk, Rab3il1, Rnf145, Sbk1, Smco4, Cys1, Sh3bp5,
Mre11a, Mitd1, Ajuba, Kank2, Cyb5d2, Pias3, Rxrg, Ints10, Poglut3, Mctp1, Cnot12, Bcs1l, Pgpep1, SLC35E2B, Ccdc196, Fam3a, Plcg1, Rab8a, Dclre1a, Slc22a3, Rnf135, Ppp1r3b, Mapk1ip1l, Gsap, Zcchc24,
Nr1h3, Fam20c, Tst, Ankrd9, Endod1, Cdcp1, Psmb9, Mrpl49, Ihh, Tedc2, Mus81, Tmem126b, Pdzk1, Spc24, Mmachc, Rpn1, Slc25a17, Ndc1, Cgn, Ngef, Depdc7, Cacfd1, Slc26a1, Irf3, Arhgef19,
Tmem254, Tnfsf10, Abcb10, Rassf7, Ttc21b, Myorg, Tcta, C2cd4d, Gna14, Rad51c, Mpv17l, Prok1, Ldah, Slc33a1, Tgm1, Trappc2, Akt1, Snx15, Rpia, Umps, SLX1A, Ncapd2, Pde4a, Septin9, L3hypdh,
Kifc3, St6galnac4, Phf6, Trim26, Tsc22d3, Tmem123, Tom1l2, Ggt6, Lsr, Naa60, Fmo1, Fsip1, Ccdc134, Pold2, Paqr9, Pdxp, Angptl8, Tmx2, Pah, Rubcn, Xrcc6, Tbc1d32, Polk, Tent4a, Madd, Twnk,
Tbkbp1, Acvr1, Abca4, Tdrd7, Sepsecs, Coa4, Erap1, Ccn5, Inhbc, Mcfd2, Cdkl2, Spns2, Rbbp4, Fcer2a, Hsp90b1, Tpst1, Lipt2, Rtp4, Mmaa, Rgs12, Eef1akmt1, Ptcd3, Sgsm1, Ncald, Swsap1,
Uqcc1, Prss8, Polr3k, B4galt7, Tmem120b, Akr1e1, S1pr1, Tsen2, Dlc1, Lcn12, Pfkfb1, Zbtb12, Npas1, Mrpl15, Fam53b, Tmed8, Ccdc51, Dbp, Xkr8, Slc2a5, Gopc, Rassf6, Rap2a, Tafazzin, Ppp1r11,
Sack1f, Sucnr1, Ngrn, Stat1, Plekhb2, Agpat2, Vwce, Cdk18, Slc13a2, Kcnj10, Strip1, Magt1, Tmem70, Yipf2, Sdhaf1, Ptk2b, Dbt, YAE1, B4galt3, Ulk2, Pja1, Cyb561a3, Shmt1, Trim14, Mras,
Sfxn5, Homer2, Cxxc4, Mtap, Fzd2, Hdhd2, Rtn4ip1, Ostn, Samd9l, Inpp5j, Fasn, Abhd5, Slc6a4, Lman1, Mpst, Nr2f2, Srbd1, Fam47e, Fra10ac1, Timmdc1, Timcc, Mcm10, Fam114a1, Kank4, Pla2g15,
Senp8, Dynll1, Cenpc1, Aldh1b1, Slc17a9, Nmnat1, Tmed3, Slc25a45, Fitm1, Uck1, Zfyve21, Tubd1, ADH1C, Polr2b, Isg15, Prnp, Ptgr2, Uros, Ublcp1, Pigv, Stxbp6, Tsfm, Dcun1d2, Tsc22d1, Acad9,
Afg1l, Ipp, Cldn3, Ikbke, Dexi, Osbpl5, Scfd1, Arsi, Ift22, Slc31a1, Ssr3, Bcar3, Cmpk2, Tmem101, Ggcx, Mpdz, Ctc1, Gpr146, Nrep, Arhgap19, Bpnt1, Mmp19, Parp14, Cyp2u1, Ost4,
Hs1bp3, Tmed10, Ptcd2, Rusc1, Mesd, Nubp2, Stx2, Hao1, Rims1, Gpr155, Bivm, Triml1, Mmp15, Crip2, Primpol, Zfp41, Cdkl4, Kbtbd3, Fadd, Cdk2ap2, Igfals, H3c1, Mypop, Zc2hc1c, Adar
